# doxorubicin DB00997 human GSE12972 sample 2720

Organism: Homo sapiens
Source: Enrichr library Drug Perturbations from GEO
Set type: genes differentially expressed after treatment with a drug or compound
Resource: http://www.ncbi.nlm.nih.gov/geo/

Up-regulated or higher (361):
ACKR3, AKR1B1, ALCAM, ALG5, ANXA1, ANXA2, ANXA4, ANXA5, APLP2, ARF4, ARL8B, ARMCX2, ARMCX6, ARPC5, ASPN, ATF4, ATP5F1E, ATP5MG, ATP5PB, ATP6V1E1, ATP6V1G1, B2M, BAMBI, BCAP31, BCL2A1,
BDKRB1, BIRC2, BMP2, BZW1, C1S, C3AR1, CALM2, CCL11, CCL2, CCL20, CCL8, CCN5, CCNL1, CCT2, CD59, CD9, CDH11, CDKN1A, CFHR1, CFL1, CHMP1B, CHSY1, CIAO2B, CKAP4, CKS2,
CLDND1, CLEC2B, CMTM6, COQ10B, COX6A1, COX6C, COX7A2, COX7B, COXFA4, CREG1, CREM, CTSC, CTSL, CTSS, CX3CR1, CXCL1, CXCL10, CXCL11, CXCL3, CXCL5, CXCL8, CXCR4, CYCS, CYP1B1, DBI,
DDX21, DNAJA1, DNAJB1, DNAJB9, DPM1, DSTN, DYNC1I2, DYNLT1, DYNLT3, EEF1B2, EIF1, EIF5, EMC7, EMP3, ENY2, FAS, FAU, FKBP3, FSTL1, FTH1, FTH1P5, FTL, GABARAPL2, GADD45A, GCH1,
GCLM, GEM, GHITM, GLA, GLIPR1, GLUL, GPNMB, GPX1, GSTO1, GSTP1, GTF2A2, GTF2B, H2AC19, H2AZ1, H2BC12, H2BC12L, H3-3B, HIGD1A, HLA-A, HLA-B, HLA-C, HLA-DPA1, HLA-E, HMGA2, HMOX1,
HSBP1, HSD11B1, HSD17B12, HSP90B1, HSPA1B, HSPA5, HSPA8, HYOU1, IARS1, ICAM1, ID2, ID2B, IDO1, IER3, IER5, IFI27, IFI30, IFIT3, IFNGR2, IGFBP7, IL1B, IL24, IL32, IL6, IMPA1,
INHBA, INPP1, IRF1, ISG15, ISG20, ITM2B, KLF10, KRR1, LAP3, LGALS1, LGALS3, LGMN, LIF, LIPA, LOC100507328, LY96, MAFB, MAFF, MAP1LC3B, MAPK6, MB, MFSD1, MGP, MIR22HG, MLLT11,
MMP1, MMP10, MMP12, MMP3, MT1HL1, MT2A, MTHFD2, MYL1, MYL12B, NCOA4, NDRG1, NDUFA1, NDUFB3, NDUFB4, NDUFC1, NFE2L1, NFE2L2, NFKBIA, NME1, NME1-NME2, NMI, NNMT, NOP10, NPC2, NPTX2,
NQO1, NXF1, OAT, ODC1, OPTN, PANX1, PCNA, PFKFB3, PGRMC1, PHYH, PI3, PLA2G4A, PLAU, PLP2, PMAIP1, PMP22, POMP, PPIA, PPP1R15A, PPP1R3C, PRDX1, PRNP, PSAP, PSAT1, PSMA3,
PSMA5, PSMA6, PSMB4, PSMB7, PSMC1, PSMD14, PSMD6, PTGS2, PTMA, PTP4A1, PTPRK, PTRH2, PTS, RAB5A, RAB5IF, RABAC1, RAP1B, REXO2, RND3, RNF13, RPL12, RPL17, RPL19, RPL21, RPL23,
RPL23A, RPL24, RPL27, RPL28, RPL32, RPL35, RPL36A, RPL36AL, RPL41, RPL9, RPLP1, RPS11, RPS15, RPS15A, RPS19, RPS20, RPS24, RPS27, RPS27L, RPS29, RPS3A, RPS4X, S100A10, S100A11, S100A6,
SAT1, SDCBP, SEC11A, SEC61B, SEC61G, SELE, SELENOF, SELENOT, SEM1, SERF2, SERPINA3, SERPINB2, SERPINB3, SERPINB4, SERPINB7, SERPINE1, SERPINE2, SFRP4, SGK1, SLC25A5, SLC30A1, SLC38A2, SLC39A14, SLC39A6, SLC3A2,
SLPI, SNHG32, SNRPD2, SOD1, SOD2, SPCS2P4, SPP1, SRGN, SRP14, SRSF5, SSR4, STC1, TAC1, TAGLN2, TAP1, TCEAL9, TDP2, TENT5A, TFPI2, TFRC, TGFBI, THBS2, TIGAR, TIMM8B, TIPARP,
TM4SF1, TMA7, TMEM258, TMEM59, TMSB4X, TNC, TNFAIP3, TNFAIP6, TNFAIP8, TNFRSF10B, TNIP1, TNNC2, TPBG, TRIM22, TSC22D1, TUBA1A, TXN, TXNL1, TXNRD1, UAP1, UBB, UBC, UBD, UBE2E1, UCHL1,
UFM1, UQCRB, UQCRFS1, UTP3, VBP1, VCAM1, VDAC2, WARS1, WNT5A, YBX3, YPEL5

Down-regulated or lower (239):
TPT1, PFDN5, HLA-DPB1, CD164, HSPA1A, DSC1, RPL7A, COL5A2, LORICRIN, EEF1G, CCN1, MMD, NDP, IGK, HMGN2, RPS6, TRAC, CCNI, TUBA1C, AHNAK, ANXA6, CIDEC, APEX1, SPRR1B, CYAT1,
KRT10, FBN1, PHB2, IGHV4-31, IGLC7, CXCL12, COL4A1, APP, CD74, TGFBR3, ACSL1, DDAH1, OAZ1, MORF4L1, RPL13, LMCD1, KRT6A, TMSB10, COL3A1, COL15A1, RPS4Y1, TTC3, SUB1, SH3GLB1, KRT2,
RPS7, A2M, SLC25A3, NSA2, CTSK, CEBPB, GOLPH3, ISLR, BABAM2, NEDD8, VAT1, PPA1, MAGED1, SRPX, PABPC3, GGCT, LYZ, MTCH1, DSG1, MYO1B, KRT1, RPL4, LDHA, CLEC3B, SEPTIN9,
RPL3, PTX3, HMGB2, CAPNS1, MXRA7, LOC652493, NACA, CNN3, SLC2A3, TNPO1, PLAAT3, KDELR2, COL1A2, IGKC, ADM, GAS1, CAPRIN1, PHLDA1, GPI, NREP, QSOX1, PPP1CC, G0S2, PLIN1, SEMA3C,
GABARAP, ACTB, RACK1, SPARCL1, MID1IP1, GLO1, MXRA5, MXRA8, KRT5, CTSZ, PCOLCE, TXNIP, PTMAP5, IGFBP4, HMGN3, RPS5, IGHG2, ENO1, MMP2, CTSH, LUM, HOPX, TUBA1B, ERH, IGKV4-1,
RHOB, PRKAR2B, CD63, ATP5PD, DLK1, EIF3L, ATP5F1B, EIF3E, LAPTM5, NAMPT, ARHGDIB, VCAN, COL11A1, ACTG1, BEX3, EEF1A1, IFITM3, SERBP1, UQCRH, IMPDH2, FABP5, IGL, AKR1C1, SFN, SPARC,
PLK2, MLIP, PGAM1, LIMS1, PPARG, LBR, CTDSP2, AP2M1, ADIRF, CILP, PTP4A2, GZMK, IGLV1-44, DPYSL2, ADAMTS5, DPP4, RPL5, RPS16, ADAMTS1, UGCG, KRT14, IL1R1, SAE1, CORO1C, TRMT5,
C1QA, LPL, S100A4, MT1H, METTL9, ADIPOQ, EPS8, FABP4, TMEM45A, PCBP2, FDFT1, LGALS7B, PTGES, IGKV1OR2-108, RPS23, POLR2I, TNS3, PABPC4, NUAK1, RTN4, TNNC1, DSP, SCD, AKR1C3, LDHB,
PFN1, HADHB, MIR1244-3, MME, CD36, NOP53, LOC100505584, KRT6B, EIF3CL, ARHGAP17, RPL10, KCTD12, PNRC1, MKNK2, COL4A2, LGALS3BP, SELENOP, RARRES2, ENPP2, HSD17B10, PABPC1, TUBB, CCT3, HSPB1, AKR1C2,
MEST, LTA4H, STARD7, MMP14, DUSP1, TOMM7, GJA1, RLIM, RTRAF, EEF2, DAB2, SLC2A14, TDO2, PTGES3

Study: GSE12972
